CDK7_knockdown_124_GSE27869
Homo sapiens, Enrichr library Kinase Perturbations from GEO

Study: GSE27869
Set type: genes differentially expressed after knockdown, knockout, mutation or overexpression of the named gene
Resource: http://www.ncbi.nlm.nih.gov/geo/

Up-regulated or higher (300):
RBM19, EIF2B3, NTN3, HPRT1, DDX6, SLC30A5, SNW1, SRSF9, RPS3, ARPC2, MEIS1, PSMB1, CSNK2B, MIR600HG, AEBP2, PTER, SRSF3, NF2, RPS11, POU2F3, CYFIP1, INTS7, TM4SF19, ZNF213-AS1, OR8B4,
MOB3A, METAP1D, APH1A, CMTM7, PEX26, RPS12, ATXN2, CRX, GABPB1, MMADHC, STRADB, IPO4, VMA12, FLYWCH1, CTR9, CHID1, TOMM20, FAM13B, PSMD11, LINGO2, NDUFS2, LNX2, HSPA8, AAR2, CACUL1,
IFT172, GTPBP8, CREBBP, BSCL2, TPCN2, NDUFA12, DPF2, FASTK, RAP1A, ZNF24, GOLM2, SKIC8, BABAM2, ZDHHC16, PCGF6, HADH, CISD2, ERG28, PNPO, MRPS14, CNOT7, LINC00667, MARCHF6, DPH5, ZFAND1,
EMC3, RTP3, ANAPC1, MRPS23, ARPC5L, FOXN3, RNF26, MOB1B, ARHGEF11, AGGF1, SLC25A5, DDX41, MDC1, PEX2, TAF1C, POLR2G, NLRP1, F9, SCAND2P, ACER3, AIRIM, ST6GALNAC6, MRPS26, RBM45, CCDC107,
RUFY2, HILPDA, EMC2, SSR1, SLC30A7, TNPO3, SMAD2, RAB30, MUTYH, NPTXR, RPS13, PUF60, DHX38, IFT46, GEMIN2, GTF2H3, FBXO30, YTHDF1, CALU, DDX56, DENND4B, VSTM2L, PCDHGA4, RPLP2, VOPP1,
NBPF12, ATCAY, DMWD, COMMD1, GSTA4, LRP8, NFIL3, KDM1B, NFIA, SPRYD7, PTTG1IP, SPPL2A, YTHDF2, RSAD1, USP13, RBM10, ARAP1, NRSN2, ANKRD16, GNL1, BCR, MRPS10, PRORP, EMP2, STKLD1,
LEMD3, SLC49A4, ZC3H7B, PGAP6, MMP25, ALKBH7, KCNA10, EGLN3, LSMEM1, TUFM, ALDH3A1, PACC1, MRPL10, ICAM3, CZIB, ATP5MC3, EPN1, IDH3G, BAG4, ANXA4, THEM4, WDR12, PRG2, SAP30, SLC9A8,
DHX37, MTHFR, EID1, FUZ, PECAM1, CTDNEP1, DMAC1, ARHGAP10, PJA1, PSMD1, PIANP, DOLK, HYAL1, ADD1, PHTF1, ZNF346, RSL24D1, ARL6IP5, ST13, TGM2, XPNPEP3, TPP2, MARCHF5, TPT1, ASF1B,
TMEM126A, NUBP2, C8orf76, ZNF281, MRPS17, DRG1, TTYH2, ACVRL1, ARL5B, PCIF1, KIN, FKBP1A, CNOT2, KANK2, SS18L1, OGFOD2, UBIAD1, METTL16, FBXW8, UIMC1, SLC25A3, PELO, ZNF654, ARF4, SPG7,
MTCH2, DYNLRB1, ARF1, ATP6V1E1, MRPL35, ADAMTS14, TMED3, STEAP1, SIPA1L3, REEP3, POLR3C, CCDC88A, MRPS15, BCKDK, BMP2K, MRPS30, MNMIP1, PSMC2, MED7, RPL14, IGFLR1, CDC27, CDK4, SRBD1, LSM1,
PAFAH1B3, RPL38, MAVS, PCTP, DYNC1H1, NAA10, EFHC1, ZNF502, COX7A2, IFITM2, SVIL, PPM1G, PISD, HOXA11, IGF2BP1, TNPO1, MYNN, CAPN5, PRKAA1, PEX14, DTNA, RFC1, ARFRP1, NDUFA10, CPNE2,
UBXN1, OTUD4, FADD, ATP23, NIPAL3, PLRG1, MEAK7, CFL2, POFUT1, SF3A3, ZEB1-AS1, ADGRL4, HNRNPH3, ELOC, PRPS1, RTBDN, LCE3D, SERPINB8, SKA2, IFNAR1, GGCX, FAM222B, MALSU1, BAALC, IGHMBP2

Down-regulated or lower (300):
ABHD12, ABHD6, ABL2, ACAA2, ACAP2, ACBD5, ACLY, ACSS1, ADAM23, ADAMTSL1, ADK, AGO3, AK4, AKAP17A, ALG13, ANGEL1, ANXA2, APBB2, APIP, APOC4, ARHGEF19, ASTE1, ATF6, ATG3, ATG5,
ATP5F1C, ATP5MK, ATP6V0B, ATP6V1G1, ATXN2L, BAG3, BAK1, BBX, BICRAL, BLCAP, BLOC1S2, BRD7, BST1, C18ORF21, C6orf89, CAMK2N1, CAMTA1, CAPN6, CARD10, CCDC88C, CCNB1IP1, CD9, CDADC1, CDC42EP4, CDK13,
CDK7, CHAC2, CHML, CHST14, CKLF, CLCC1, CLN5, CNP, COBLL1, COMMD2, COPS8, COX7C, CPOX, CRLF3, CROCCP3, CSN3, CSNK1G3, CSRNP2, CTNNA3, CUL5, CYREN, DCAF12, DCP1A, DDX1, DDX19B,
DDX28, DECR2, DHX35, DHX40, DIAPH1, DKK3, DNAH1, DNAJB12, DNAJC7, DNAL1, DYM, EIF2AK4, EIF2S2, EMC6, EMD, EPAS1, EPB41, EPDR1, ERP29, FAM20B, FAM219B, FAM3C, FAS, FASTKD1, FXR1,
GATB, GCSH, GFOD1, GIN1, GNAQ, GPC1, GPT2, GRK6, GSTP1, H3C14, HAUS2, HDLBP, HELZ, HERC3, HGF, HMG20B, HNRNPA3, HPGDS, HSDL1, HSPA4, HTRA2, IFT56, IL4R, ILKAP, INPP5E,
IP6K2, IPO11, IRAK4, IRS4, ISG20L2, ITGB2, JAGN1, JAM3, JMJD6, KATNA1, KATNAL1, KCNMB3, KCNQ4, KCTD9, KDM5B, KIAA0040, KIF21B, KIF2A, KLHL36, KRTCAP2, LCMT1, LDLR, LGALSL, LHFPL2, LMBR1,
LRRC59, LSG1, LYSMD1, LZTS2, MAP3K12, MARCHF3, MARK1, MBD2, MED9, METTL8, MFSD8, MGAT1, MGAT2, MGST2, MICAL3, MLH3, MORC4, MPZL2, MRC2, MRPL19, MRPL40, MRPS27, MSANTD4, MSTO1, MTERF1,
MTRFR, MYL6, MYO10, MYO19, NAA20, NAA30, NAA38, NAB1, NAE1, NAGA, NAXD, NCOA1, NCR3LG1, NDUFA6, NDUFA9P1, NDUFC2, NFYA, NRN1, NUDCD3, OSER1, OTULIN, OXSM, PAQR8, PBDC1, PBRM1,
PCK2, PCP4, PDHA1, PDS5A, PEBP1, PEX10, PLCB1, PLP2, PLXNA4, POLDIP2, POLR2H, PPA1, PPP2R1A, PPP2R1B, PPP2R3B, PRKD3, PRMT2IP, PROP1, PRR14, PRRC2C, PSMA1, PTK7, PTPN9, PTPRA, PTPRF,
PTPRN2, PTTG1, RALGAPA1, RBM25, RIPK2, RPL32, RPS16, RPS27, RPUSD4, RRAS2, RSRC1, RWDD3, S100A7, SAP18, SCAF11, SCAPER, SELENOW, SENP6, SHLD2, SLC25A15, SLC26A2, SLC35A1, SMAD5, SNRPD1, SPAG16,
SRD5A3, SREBF1, SRGN, SSBP4, STMN1, STX2, SUN1, SWAP70, SYP, TAF1A, TAF1D, TAMM41, TAPT1, TBCB, TBPL1, TCP1, TLCD3A, TLK1, TMEM11, TMEM243, TMEM250, TMTC3, TNRC6B, TOMM7, TRIM33,
TRMO, TSPAN3, TTC1, TTC4, TTC8, TUBGCP5, UFSP2, UNC50, UPF3A, USP36, USP37, UVRAG, VASP, VPS25, VPS35, VPS4B, WRAP73, XPC, XPR1, YKT6, YY1, ZBTB11, ZNF318, ZNF512, ZNF692
